AB-72-EP76_10uM
Homo sapiens, Harmonizome dataset NIBR DRUG-seq U2OS MoA Box Gene Expression Profiles

Dose=10uM, Prinaberel, Estrogen Receptor (ER) beta Agonists targeting ESR2 (Novartis, 656954)

Link: https://pubchem.ncbi.nlm.nih.gov/compound/656954
Set type: drug perturbation
Association: gene-drug perturbation associations by differential expression of gene following drug perturbation
Measurement: gene expression by RNA-seq

Increased expression (9):
MRPL37, CCT7, PSMB3, MYL2, SF3B6, ABHD14B, ECI1, PDAP1, FAU

Decreased expression (21):
- DOK4 (docking protein 4)
- NSUN2 (NOP2/Sun RNA methyltransferase 2)
- SRSF1 (serine and arginine rich splicing factor 1)
- TLE3 (TLE family member 3, transcriptional corepressor)
- APEX1 (apurinic/apyrimidinic endodeoxyribonuclease 1)
- DPYSL2 (dihydropyrimidinase like 2)
- ZBED4 (zinc finger BED-type containing 4)
- CRMP1 (collapsin response mediator protein 1)
- SERGEF (secretion regulating guanine nucleotide exchange factor)
- TM2D2 (TM2 domain containing 2)
- FBRSL1 (fibrosin like 1)
- HMGXB3 (HMG-box containing 3)
- ATP6V0D1 (ATPase H+ transporting V0 subunit d1)
- RAB11FIP5 (RAB11 family interacting protein 5)
- SH3KBP1 (SH3 domain containing kinase binding protein 1)
- YJEFN3 (YjeF N-terminal domain containing 3)
- POLL (DNA polymerase lambda)
- C18orf32 (chromosome 18 open reading frame 32)
- RAB27A (RAB27A, member RAS oncogene family)
- RAB6A (RAB6A, member RAS oncogene family)
- RTF2 (replication termination factor 2)
